Organism: Homo sapiens
Source: Enrichr library LINCS L1000 Chem Pert
Set type: genes differentially expressed after treatment with a drug or compound
Resource: https://clue.io/

Up-regulated or higher (97):
TKTL1 FUCA1 COL11A1 CAP1 CRISPLD2 ROBO1 ALCAM ASPH DDX3Y SULF1 SELENOP MAP1LC3B GLRX ALDOC ITGA6 LMO3 AAMDC VSNL1 CYTH1 HLA-C MYO1B NRCAM ENAH H2BC4 H2BC21
ARL4C ID2 TUBB2B GCLC RGS2 H1-2 PLS3 COQ8A AGT TUFT1 JUN LRPAP1 CXADR RPS4Y1 CD9 HES1 EIF1AY CD24 CYFIP2 DSP TUBB2A BEX1 DNAJC6 SLC12A2 LRP4
KIF5C CTSB SAT1 MTSS1 CCDC92 TRAM2 CADM1 HLA-DQA1 VAT1 LYZ FZD7 PRAF2 ARHGAP29 MAN2B1 NDRG1 FAM117A INSR SERPINI1 TSPAN7 STXBP1 NPTX2 PTPRG BNIP3L PLPP3 MT1X
CAST KIF2C PCDH9 WASHC4 H2AC6 GLS TSPAN3 STOM LGMN RETREG3 TIMP3 RPS6KA2 CEMIP2 TENT5A INSIG1 PCSK1N JAG1 KIF1B GADD45A MYO6 CEMIP MYCBP2

Down-regulated or lower (118):
ANO1, ATF1, BCL2, BRCA1, CCL19, CCNA2, CDC25A, CDC6, CEACAM1, CENPN, CENPU, CFB, DEFB1, DPT, DTL, ECT2, EIF2AK2, ELOVL6, ESR1, FABP5, FEN1, FGFR2, FHL2, FXYD3, GALNT12,
GINS1, GINS2, GREB1, HMGA1, HMGB2, HOXA10, HOXC6, HPGD, HSPA8, ICAM3, IFI44, IFI44L, IFIT3, IFIT5, IFITM1, IGF1, IGFBP4, IL1RN, INPP4B, KRT19, KRT23, LMNB1, LOC100505650, LY6E, MAFF,
MCAM, MCM2, MCM5, MCM6, MCM7, MDK, MELK, MGP, MLPH, MTHFD1, MUC16, MYO5C, NBN, NIBAN1, NPEPL1, NPY1R, NR2F2, NR2F6, NUP62, OAS1, OAS2, OAS3, PACSIN3, PAICS, PBK,
PCBD1, PCLAF, PCNA, PIP, PLAAT4, PLAC8, PLBD1, PPIF, PRIM1, PROM1, PRR15L, PRSS23, PTGIS, PYCR1, RAD51AP1, RFC2, RFC3, RPL31, RRM2, RSAD2, SAP30, SCGB1D2, SFRP4, SKP2, SLC26A2,
SLC27A2, SLC2A10, SPATS2L, SPDEF, STEAP3, TACSTD2, TFPI2, TMEM109, TMEM97, TMPO, TPBG, TRIP13, TRIP6, TSPAN8, TYMS, WFDC2, XBP1, ZWINT

Set: LJP006 MCF7 24H-XMD-1150-10
